# FCSK

Organism: Homo sapiens
Source: CM4AI KOLF21J CRISPRi Gene Perturbation Atlas, Harmonizome

Up-regulated genes (223):
DHRS9, PRR4, FICD, TBX3, HPGDS, TMPRSS11D, ALAS2, ALX3, OR52P1, APOA1, TCF23, ARMC7, PTGS2, GSTT2, CBLIF, KLHL35, TEKTL1, TMEM176A, PROC, CPN2, TIGIT, SPRR2F, PCDHGB2, BPIFC, CYP26B1,
KLK14, PSKH2, ALCAM, TNC, ITGA8, ZBTB16, H2BK1, HTD2, HCLS1, SMIM22, LCN12, CDK3, CDX2, ZNF644, WNT16, GRIA1, SLC46A3, A3GALT2, HADHB, PTCRA, ZNF787, ITPKA, HIBCH, ACP7, TBC1D28,
GPR83, TOP2A, ETV3L, CD274, SLC22A9, ARHGEF1, PIK3C2G, CELA1, OR2V2, CAMK2A, ADGRD1, ODAPH, NPY2R, APOC4, HBA1, AVPR2, SLC9A2, SFRP5, ABCC2, BOLL, CCDC70, RPH3A, HNRNPA1L2, CCR10, LHX6,
GRIN1, SMYD1, BLNK, GPR26, GGN, OSGIN1, FAM149A, C1orf162, PROX1, NFATC2IP, MISP, DDX42, ARHGDIG, LMNTD1, SEMG1, ZFAT, ESX1, WDR72, PRDM12, KCNN4, CYP3A4, MGAT4D, CHCT1, LHB, CFAP157,
MRPL53, TCF25, GRP, LBX2, H4C6, SMCO2, CDX1, ALDH3B2, CCR9, MCEMP1, OIT3, OR2L2, OTX1, SERPINA5, IL12A, PLPP4, PRAP1, LY6G6D, VWC2L, ICAM4, NLRP3, IGFL2, BSND, PSG3, TBX10,
PDZD9, APCDD1, DKK2, TMC3, AQP4, TMEM204, LSMEM1, MS4A13, MAGEC3, IMPG2, PLXNB3, PPP1R3A, DDX4, CCR3, KCND3, LMNTD2, TCF21, BBS5, EFHD2, MAB21L1, POMC, ADAMTS13, F2RL3, ZC3H12D, PRR12,
SH2D6, SSX3, RAD9B, CEMP1, MYCT1, ASCL2, RETNLB, SPOCK2, JPH2, CSRNP1, ABCA4, WDFY4, GOLGA8R, THTPA, XKR3, HLA-DPA1, P2RY13, LYL1, ZDHHC3, AMIGO1, CATSPERH, CLEC5A, SPECC1, PBOV1, PSMC2,
GNG8, DQX1, SPINK13, GOLGA3, GGT1, SLC22A10, THAP5, ZNF606, UBE3C, LCT, PTH2, MICB, FABP12, RPL3L, CDH10, EIF2S3B, BATF, HTR3E, IL6, C5AR1, TUBB8, GNAL, PLG, LAMP3, RHBDD3,
LY6S, TXLNB, PATL2, SNPH, BAK1, LMOD2, HMX1, LGALS1, USH1G, TGFBR3L, LRRIQ3, TAS2R13, WNT2, GABRB1, VAV1, ZNF286A, SF3A2, WNT4, CBFA2T3, NOD2, ADGRF5, RBBP8NL, ZNF503
